# CRCGN016_MCF10A.TP53.M_24H:P16

Organism: Homo sapiens
Source: Harmonizome dataset Carcinogenome Chemical Perturbation Carcinogenicity Signatures
Set type: small molecule perturbation
Association: gene-small molecule perturbation associations by differential expression of gene following small molecule perturbation
Measurement: gene expression by L1000 assay

n-nitrososarcosine 97.93 um perturbation at 24 h in MCF10A.TP53.M (Carcinogenome)

Increased expression (740):
SLC1A4, LGMN, SLC25A13, PRSS23, CADM1, AGR2, COMP, TG, PLCB3, PIK3C3, PARM1, SLC5A6, SLC35A1, GFOD1, CA14, RSPH6A, TPO, ZNF85, NUDT11, SEMA6B, SRC, IKBKE, EYA3, TBPL1, GOLGA8F,
GNAI1, PCDHB12, TOPBP1, IGSF1, FAM124B, OR52A1, DDN, C5, ITGB7, RFPL2, AMELY, MBNL3, ADAM9, CCKBR, HBE1, EDEM1, DNAJC24, ASTN1, SLC5A7, PDGFRL, PXDNL, TFDP3, USP20, TSHR, CAMKV,
PHYHIP, GRK3, HGSNAT, GUCY1B1, TLR4, HAP1, CAAP1, CD300C, ZNF280B, SLC5A5, TAF2, KCNC3, FLCN, PNRC2, TRAPPC11, LAIR1, MORC3, AKT3, GEMIN7, ABL1, CDC73, PCDHB3, TGM5, WNT2, GCNT2,
YOD1, PCDHB13, LIN28A, DENND2D, PTPRD, MMP2, MAP3K10, HOXA6, HLA-DMA, NAP1L3, RNF103-CHMP3, CNGB3, L2HGDH, GPR19, MS4A5, DPPA4, HEYL, RBM48, CA5A, CCDC91, GSTT4, NFKBIE, PILRA, DHX57, KLK2,
SLC8A2, SPANXA1, HNRNPCL1, KRT38, SPDEF, TMEM158, SERPINB10, CHST5, GDF9, FAM120C, PGLYRP4, MEF2C, KCNH4, GABRA1, LIMS1, CNTNAP2, SMNDC1, PHAF1, SYK, GSAP, FEV, MAP3K19, TCP10L, ZNF589, RGS9BP,
BEX2, PARP11, PSG3, PCDHB1, PSG7, CCL16, TERT, TEX13B, SP4, DCHS2, IFNA6, TMEM268, URB2, APOA2, APOE, SLC14A2, HHEX, LGALS12, GRM2, GFPT2, PLSCR1, HBZ, AFF3, GNB3, FGF6,
PKIG, TUB, OR12D2, FSCN3, NKX6-1, CRMP1, FZD1, GSTCD, MYLK, TIPARP, HSD17B6, SLC28A3, CHRM3, UNC13A, ENC1, PTGDR, BCAN, FAM20B, KRTAP5-2, ITGAX, RNASE6, HTR1E, TRIM46, DPYD, NECAB2,
GPR21, LDHC, ZNF280A, DNMT3A, PRDM14, SCN2B, GTF2IRD2B, GPR52, ZNRF4, RYR2, CETN1, TAF5L, MGAT4C, PKD2L1, ODF1, GRIN2A, CCDC70, AOC2, FOXP3, CHRNA10, ZNF135, EDA2R, CACNA2D3, FUBP3, AKAP4,
ITGA2B, GRIN2B, PMAIP1, ETV6, CNN3, ADPRH, OVOL3, LYN, NEU3, GDF2, BET1, TMEM50A, KCNQ2, TMA16, KCNA4, SHC3, MYOC, PRAMEF12, GPR75, IFT74, RAB40C, KCNN1, EFCAB6, AVPR1B, PRR14L,
PHF13, MCUB, HCRT, GAL3ST4, SMIM41, PRKAR2B, CCDC30, GALR3, DCSTAMP, PLCB2, CEP15, NELL1, TIMM8A, DUSP28, GABBR2, PAGE4, KIF25, LDOC1, DOCK3, ACRV1, EPB41L5, ERN1, CNNM1, ABI3BP, NCAN,
TBXT, GAST, PRR11, CDK8, ZFR2, BIN2, SCN3A, LHX3, ISOC1, PMFBP1, TAF11, GABRA4, CCL11, PTGDR2, RAPGEFL1, HYDIN, BMP8A, CNTN2, CDK14, FOXE1, WNT8B, CHRFAM7A, ADAMTSL4, OPRK1, CALY,
RAP1A, IFNA13, ADCYAP1R1, KIR3DL2, DIO2, KLHL29, RAB3B, HHIPL2, PANX1, CA7, ADAM23, RHBG, LMOD1, SLC1A6, TESMIN, CHRNA2, CST8, BFSP2, ST3GAL5, ELAPOR1, CDK5R1, PRAMEF26, CHRND, MTARC1, RFPL3,
SIRPB1, TIPRL, SALL1, RBPJL, HPCA, TEX28, DGKB, GSDME, ZNF208, CD101, APOA1, ASPN, RSAD2, HYAL4, THBS2, OR10H1, S100A5, ZSCAN16, AP3M2, GLRA2, GREB1, CNTFR, LCP2, KSR1, VWA7,
MYF6, PDE8B, RGS4, DPP6, CACNB4, IFNB1, CDH2, BCL2L10, DGKH, TMSB4Y, ZCWPW1, AGL, CYP26A1, GPR63, NALF2, PSME3IP1, H2BC21, RHOBTB1, CST4, TEDC2, CACNB1, SIGLEC7, MCM9, GCLC, CFAP74,
DLX6, KLF15, ACSM3, PRKAR1B, KCNQ3, SATB1, PTGIR, FGR, NR6A1, PACC1, ODAD2, ATAD2B, ARPP21, PLA2G7, PDE11A, ZNF253, RSU1, RASSF8, CHST10, AURKC, SECISBP2, NEURL1, MAGEA8, PRKACG, FOXE3,
TRHR, TMEM106B, KRT33B, ACKR2, LOC124903372, MFF, PSG2, KLF8, LMAN1L, OR1E2, SLC16A1, UBXN2B, TLX1, COL15A1, JPH2, LOC102725023, POM121L2, PCDHB6, SLC17A2, ACKR5, KCNAB1, HPGDS, ISL1, ADGRB1, GJB4,
PSIP1, KCNJ14, MINPP1, NLGN3, KIR3DL3, VCAN, ATP2C1, NTF3, SSX5, KHDRBS2, HSD17B11, GUCY1A1, TBL1Y, CSH2, TLK2, BIRC7, INO80D, CPQ, ADCY10, STARD8, GUCY1A2, GATA3, GDF5, LUM, CHIT1,
NRIP1, FRMD1, GLIPR1, CT55, ADAMDEC1, ADGRA2, SEC23B, NOVA2, CYP7B1, AMT, NPAP1, CPA4, ST6GALNAC5, SYNGR4, RGSL1, CDK20, ZIC4, PIGR, SPAM1, WNT3, TREML2, SLCO1B3, CEND1, GBE1, TNP1,
MYO15A, YPEL1, RASA4B, EDEM3, DCAF16, SPTBN2, SIGLEC6, AGPAT3, TMEM151B, EPB41, SLC30A4, WIF1, LRIT1, ADGRL2, TRIM49D2, MAFK, ZPBP, SCN3B, OR2B6, CBLN1, CD36, PDLIM3, KCNA3, NFE2L3, FGF23,
SLC24A4, KCNE2, PIWIL2, SMURF2, GPR50, NUDT19, SLC52A1, MAP3K7CL, PPFIA4, NKX2-1, UPK3A, HOXA3, METTL2A, MADCAM1, INSL3, PPP1R12B, ARHGEF9, NRGN, PBX3, ITGB1BP2, SLC26A4, KRT37, OR5I1, DDX4, ST3GAL1,
TACR2, OR7C1, LY86, GLP1R, RUNX2, ZIM3, IFNA10, MLLT3, TULP2, MS4A2, PCDHA2, SLC22A14, MTHFR, DLGAP2, VLDLR, CD207, CA5B, MATN3, EFR3B, APOB, SLC6A5, CD38, TCEAL9, FSTL4, CNN1,
SPAG16, CYLC2, ARR3, RLF, GABRG3, AOAH, OR51E2, FGL1, RNF208, POLI, SLC5A4, TCL1B, HPCAL4, LYZL6, IL13, CABP2, RIC3, BTG4, ATG7, TFAP2A, TMEM209, LIPF, PRLR, PVRIG, SORBS1,
ARHGAP6, KDM3A, SLC8A1, CITED1, COL8A2, APOC1, SFRP4, DCT, GPR22, FOXN1, CACNG1, LRP6, FCF1, TMEM143, CHRM5, MAPK10, SNAP91, MCFD2, CDH18, HS2ST1, GNRH2, ARHGAP15, ITGA2, H2BC3, ADH1A,
IMPACT, TSBP1, CDX4, EGLN1, CDH4, DRP2, ATP6V0A1, MAGEL2, ZNF669, SPANXB1, KCNJ4, APBA2, GRAP2, ZNF257, FRS3, TBX10, RPGRIP1, RABL6, ZNF154, ACTR3B, GNA14, KRT83, CTSO, LONRF3, GABRB2,
MPIG6B, HTR4, PLSCR2, IKZF4, ETV3, MEFV, TNFAIP8, PSG4, PDE12, PLAAT2, ACSL6, CD84, CERT1, RORC, GOLGA8N, DTNB, EXTL2, KCNMB1, DRD5, FN3K, IFT54, ADM2, VAX2, ZNF8, PGR,
KCNQ4, SLC16A8, SLC13A2, CHRNG, RCVRN, TNFAIP6, NOX4, HEY2, ERLIN2, ZFP69B, BRINP2, DFFB, ACTL8, HDAC11, AKAP5, NFATC4, MYH11, ADGRB2, RPH3A, DNAJA4, TBX6, CCL7, DHRS2, ALPK1, GPR32,
DYRK1A, PRDM5, TEK, PRKAB2, CCT8L2, GATA1, EPHX3, RAB31, LATS1, CRYZ, NANOG, EPPIN, SEMA4A, H1-1, VPS53, NMUR1, COL1A2, ZWINT, TENM3, DNASE2B, MMP26, PPP1R17, GOLGA6B, CATSPERZ, MAD2L1,
INPP5J, EIF4E, VASH2, PDE6B, FCGR1A, ACP3, PLEKHJ1, KLHL1, PLOD2, CYSLTR2, CDK5R2, TAC3, SYN1, IL36A, NCR2, HSFX2, DUOX1, SLC6A16, SCG5, SIGLEC9, KCNJ9, SHPK, NRXN3, GPR3, SOX14,
RNFT1-DT, KCNC1, CDH20, CCDC82, TAS2R4, EMILIN2, CD40LG, GINS1, CRNKL1, RPIA, CPLX3, GRTP1, ERCC4, ABCG4, LDAF1, EPHA4, GNG13, OBSCN, ZNF235, CACNG2, PLEKHG5, ADORA1, CAMK2B, LOC124906280, FAM76A,
ACSBG2, OCM2, SSTR3, FAM3C, PLCH1, TAL1, KRCC1, SCNN1D, OR7C2, TENT5C, KIF21B, RIGI, PLEKHA8, NEUROD2, CLTCL1

Decreased expression (255):
TUBA4A, POLR2I, DDX42, ATP6V0B, HSD17B10, DDIT4, ECH1, PLK1, SDHB, MRPS16, ADGRE5, STUB1, INTS3, PLOD3, CDK4, PUF60, ETFB, MRPS2, ABCF3, PSMD9, RBM42, KRT14, ANXA2, FABP5, CD81,
PFN1, TNIP1, NFKBIA, NME2, PGAM4, UQCR10, IMP4, UQCRC1, UFM1, HSPB1, MPST, YIF1A, AKT1, MT2A, VPS37B, PTOV1, MVP, COX6B1, PSME1, BLCAP, ARL6IP4, LOC112694756, ATP5F1B, SSR2, MICALL1,
OXA1L, NOSIP, CTNND1, VAT1, NDUFB11, CEBPA, RABAC1, HSPD1, MRPL12, PSME2, LRP10, SF3B2, TUFM, POLD4, TKT, NDUFA1, DDB2, GFUS, FAH, SH3D19, AXIN1, GRWD1, LAMB3, GTF3A, PSMD8,
AP2M1, CUEDC2, NAA10, CARM1, ORMDL2, DNAJB1, PAFAH1B3, SORBS3, C1QBP, TECR, HPS6, AURKB, CDCA4, COX8A, COX6A1, DTD1, CDC25B, RBM10, CAPNS1, ATP5MC3, TMEM147, AATF, FOXD1, GRN, TRIM28,
NHP2, R3HCC1, NDUFV1, PPP1CA, RPL8, TBCB, SEC61A1, PARP1, CSK, JTB, CLIP2, SQOR, GUK1, TSPAN3, JPT1, TMEM160, KIF2C, CABIN1, MZT2B, PROSER1, REEP5, DLGAP3, CCND3, CIB1, SNRNP35,
GADD45GIP1, PACS2, GPS1, PROM1, CLPP, ATF4, SMARCD2, CCT7, CIRBP, GNAI2, DCTD, ENTREP3, BLVRB, SLC22A5, DCTN3, PSMC4, CTDSP1, RALY, DYNLRB1, CHMP6, CHCHD2, NDUFS8, TBC1D10B, HARS1, GNG5,
SIGIRR, TFDP1, SLC25A11, TWF2, CIAO2B, SAC3D1, MRPS7, POLR2L, ACTN4, MRPL30, ERP29, ZNF593, NDUFB7, ETHE1, TUBB6, CYTH2, LAMTOR2, BCKDK, FSCN1, S100A4, CNPY2, PSMB1, KLC1, MRPS31, BLMH,
ATOX1, FAM50A, FAU, MZT2A, NDUFS2, RPL39L, BRMS1L, EDF1, STN1, RPS6KB2, GRHPR, NUDC, CDA, MTX1, IFITM2, LAGE3, NDUFV2, PLP2, COX5A, BMS1, SLC25A5, ALG5, PNKP, EIF3D, CCT3,
TUBG1, SOD1, SREBF1, ACO2, CDC42BPB, PABPC1, LARP1, AURKAIP1, SLC50A1, NIPSNAP1, HAX1, PES1, RUVBL2, TSR3, GSTP1, CERS2, ERCC5, ANAPC5, STRN4, DEFB1, SLC61A1, BCAR3, TUBA1C, ZDHHC7, MGLL,
MACIR, PPA1, EMC6, SLC1A5, RPLP1, PSMB8, SMARCB1, HOXC6, AARS1, GOLGA3, RPL27A, MRPL58, SSNA1, GRB14, TMEM134, SIVA1, PSMB4, HSP90AA1, DNM2, NR2F6, PGM1, BOLA2B, XPNPEP1, PINK1, HRAS,
POTEF, RPS26, TUBA1B, RPLP0, CLTB
